# RER1

Organism: Homo sapiens
Source: Harmonizome dataset CM4AI KOLF21J CRISPRi Gene Perturbation Atlas
Set type: gene perturbation
Association: gene-gene perturbation associations by differential expression of gene A following perturbation of gene B
Measurement: gene expression by RNA-seq

retention in endoplasmic reticulum sorting receptor 1. The protein encoded by this gene is a multi-pass membrane protein that is localized to the golgi apparatus. It is involved in the retention of endoplasmic reticulum (ER) membrane proteins in the ER and retrieval of ER membrane proteins from the early Golgi compartment to facilitate gamma-secretase complex assembly. [provided by RefSeq, Oct 2009] (NCBI Entrez Gene Database, 11079)

Increased expression (264):
FNDC5, SDSL, PLCZ1, TRIM7, FAM209B, XKRX, C19orf38, SLC23A3, ABO, ADM5, PMCH, VWA3B, ABCB11, KCNJ4, CFAP43, FAM178B, ALOX15, FIMP1, SMIM38, GSDMA, NPIPA5, NWD1, H1-6, OR52I2, MYL7,
PCDH9, TNFSF4, SLC35G5, BTLA, TBX15, OR10A6, CD6, SLC25A45, TEX13B, BSND, MYO7B, IGFL3, SLC5A8, DUXB, RXFP2, OR52H1, AKAP14, TP73, GSTM2, APOA2, CD69, DRP2, ANKRD34A, BIRC3, UMODL1,
CXCL2, MS4A15, POSTN, MYOM3, F2, THRSP, MPP4, CSNK2A3, LRG1, MPL, SFXN3, MFAP4, CC2D2B, TLX2, GPR4, PNMA6F, MGAT4D, FMO1, PDF, TBC1D3L, TMPRSS3, ACSL5, IGSF22, GCSAM, ARMCX5-GPRASP2,
VSIG1, PNLIPRP3, BGN, ERVW-1, LOC124906010, GREP1, TMEM225B, CBY2, MPIG6B, SPACDR, CFAP157, CBLIF, DEPP1, GNGT2, C15orf62, F5, LEKR1, GOLGA6L4, EDAR, PCDHB10, TLE6, MAP1LC3C, PCDHA7, ZNF98, NSMCE2,
P2RY6, MS4A6E, CKM, SLC22A25, PTP4A1, NDP, CSF2, HNF1B, ASIC3, OOSP1, CCR8, MYOC, NHLRC4, HAPLN2, TACSTD2, HNF4A, FGF6, GOLGA6C, FBXO39, MORC1, VAV1, NCR3LG1, NR5A1, OR9Q1, IGLL1,
ORM2, DES, CPO, RORC, ZMYND10, TAF4, PRSS55, RBBP8NL, NTSR2, EBF2, SCNN1B, KRTAP5-11, ADAM2, NOX3, LAIR1, GLT1D1, KLHL6, KLHL1, GPR12, CD244, DDI2, NLRC3, OPRK1, TBXA2R, RGS11,
LMOD3, MS4A1, IL11, SLC25A34, NLRP14, SLC18A1, SFTA2, TRHR, FBXO15, TTC22, ZNF648, LPO, MB, SRD5A2, NLRP6, ICAM4, PRSS21, RIIAD1, CFI, CYSRT1, TAS2R46, NANOS3, MSMP, SNTN, CARD9,
SLC51B, CACNA2D4, ITPKA, DDX4, BHMT, FAM151A, CIB3, ADAM12, GBX1, LRRC38, CGRRF1, SLC15A5, DPP7, PRSS3, BMF, NBDY, GTPBP10, LHFPL4, GDPD3, CMTM6, DPM2, OSBP2, C2CD3, DBT, BRIP1,
DNAJC2, BHLHA15, HPCAL4, UBE2H, GPBP1, MTIF3, CCDC59, CHN1, ZMAT2, CKAP4, TBC1D1, TKFC, CATSPER4, RHOBTB2, GFER, SLC6A6, RMDN1, FAM229A, ADGRL4, LAG3, CYP2J2, DDTL, CREG2, TNRC6B, SFRP5,
TMEM161B, LEFTY2, ZNF385C, HTR4, PROB1, EBI3, AEBP1, CPXM2, NUP160, ZNF207, KYAT1, ZNF48, ANKHD1, WDR5, AP4E1, TKT, ZNF254, PIAS1, CDC7, ANKZF1, SESTD1, MAMSTR, DDX51, ZNF544, PTPRS,
PCYOX1, TTC6, BSPRY, TMEM170B, RMND1, DCAF17, SMARCAD1, ARHGEF1, TBC1D5, JAK2, PLPPR4, ACTN1, MICB, SMIM3

Decreased expression (145):
- ADAMTS4 (ADAM metallopeptidase with thrombospondin type 1 motif 4)
- COMMD3 (COMM domain containing 3)
- PTPRN (protein tyrosine phosphatase receptor type N)
- APOL2 (apolipoprotein L2)
- ADRB2 (adrenoceptor beta 2)
- CACNA1F (calcium voltage-gated channel subunit alpha1 F)
- TMEM81 (transmembrane protein 81)
- GNAT2 (G protein subunit alpha transducin 2)
- FST (follistatin)
- LGALS9 (galectin 9)
- DUSP29 (dual specificity phosphatase 29)
- ANKRD7 (ankyrin repeat domain 7)
- CD86 (CD86 molecule)
- MAPK15 (mitogen-activated protein kinase 15)
- BATF2 (basic leucine zipper ATF-like transcription factor 2)
- NAP1L5 (nucleosome assembly protein 1 like 5)
- ENPP6 (ectonucleotide pyrophosphatase/phosphodiesterase 6)
- UPK3B (uroplakin 3B)
- GJA5 (gap junction protein alpha 5)
- SAPCD1 (suppressor APC domain containing 1)
- SIM1 (SIM bHLH transcription factor 1)
- TFF3 (trefoil factor 3)
- DOK7 (docking protein 7)
- CFAP45 (cilia and flagella associated protein 45)
- MYH15 (myosin heavy chain 15)
- ZNF570 (zinc finger protein 570)
- OR2AT4 (olfactory receptor family 2 subfamily AT member 4)
- CTU1 (cytosolic thiouridylase subunit 1)
- CYP2F1 (cytochrome P450 family 2 subfamily F member 1)
- TNFRSF18 (TNF receptor superfamily member 18)
- ISM2 (isthmin 2)
- KLHL35 (kelch like family member 35)
- CAV2 (caveolin 2)
- DND1 (DND microRNA-mediated repression inhibitor 1)
- KLF4 (KLF transcription factor 4)
- CFAP61 (cilia and flagella associated protein 61)
- CIROZ (ciliated left-right organizer protein containing ZP-N domains)
- UPK1A (uroplakin 1A)
- SLA2 (Src like adaptor 2)
- KRT222 (keratin 222)
- CDHR4 (cadherin related family member 4)
- TMEM234 (transmembrane protein 234)
- TMEM147 (transmembrane protein 147)
- NRARP (NOTCH regulated ankyrin repeat protein)
- SLC8B1 (solute carrier family 8 member B1)
- H1-10 (H1.10 linker histone)
- NRXN2 (neurexin 2)
- ATP8B3 (ATPase phospholipid transporting 8B3)
- FAM3A (FAM3 metabolism regulating signaling molecule A)
- KMT5B (lysine methyltransferase 5B)
- GDF15 (growth differentiation factor 15)
- ARHGEF39 (Rho guanine nucleotide exchange factor 39)
- RIPPLY3 (ripply transcriptional repressor 3)
- CASP2 (caspase 2)
- NUDT11 (nudix hydrolase 11)
- STX17 (syntaxin 17)
- SRFBP1 (serum response factor binding protein 1)
- DOLK (dolichol kinase)
- NPM1 (nucleophosmin 1)
- TSPAN10 (tetraspanin 10)
- SPICP3 (Spi-C transcription factor pseudogene 3)
- AMIGO2 (adhesion molecule with Ig like domain 2)
- PDGFB (platelet derived growth factor subunit B)
- GDNF (glial cell derived neurotrophic factor)
- SPESP1 (sperm equatorial segment protein 1)
- RAB3A (RAB3A, member RAS oncogene family)
- FSTL5 (follistatin like 5)
- ADRA1A (adrenoceptor alpha 1A)
- ETNK2 (ethanolamine kinase 2)
- KPTN (kaptin, actin binding protein)
- CD24 (CD24 molecule)
- MYH2 (myosin heavy chain 2)
- COL8A1 (collagen type VIII alpha 1 chain)
- TEKTIP1 (tektin bundle interacting protein 1)
- HSPBP1 (HSPA (Hsp70) binding protein 1)
- PPFIA4 (PPFI scaffold protein A4)
- ADNP (activity dependent neuroprotector homeobox)
- KCNJ13 (potassium inwardly rectifying channel subfamily J member 13)
- MARCHF9 (membrane associated ring-CH-type finger 9)
- SLCO2A1 (solute carrier organic anion transporter family member 2A1)
- AKIRIN1 (akirin 1)
- LCA5L (lebercilin LCA5 like)
- CDKN2AIP (CDKN2A interacting protein)
- CRIPTO (cripto, EGF-CFC family member)
- AJUBA (ajuba LIM protein)
- SERPINB1 (serpin family B member 1)
- NASP (nuclear autoantigenic sperm protein)
- PRSS16 (serine protease 16)
- SEC14L4 (SEC14 like lipid binding 4)
- ACCS (1-aminocyclopropane-1-carboxylate synthase homolog (inactive))
- SLBP (stem-loop histone mRNA binding protein)
- MTCL1 (microtubule crosslinking factor 1)
- MED23 (mediator complex subunit 23)
- NUP35 (nucleoporin 35)
- HDAC3 (histone deacetylase 3)
- SYT9 (synaptotagmin 9)
- KPNA4 (karyopherin subunit alpha 4)
- C2 (complement C2)
- TFR2 (transferrin receptor 2)
- CIDEB (cell death inducing DFFA like effector b)
- GGT1 (gamma-glutamyltransferase 1)
- CD320 (CD320 molecule)
- CST3 (cystatin C)
- IGFBP2 (insulin like growth factor binding protein 2)
- SMARCB1 (SWI/SNF related BAF chromatin remodeling complex subunit B1)
- TMEM43 (transmembrane protein 43)
- ABHD18 (abhydrolase domain containing 18)
- TEX9 (testis expressed 9)
- TBC1D15 (TBC1 domain family member 15)
- CDC123 (cell division cycle 123)
- RPL4 (ribosomal protein L4)
- FZD8 (frizzled class receptor 8)
- BEST1 (bestrophin 1)
- ANKRD16 (ankyrin repeat domain 16)
- C1orf50 (chromosome 1 open reading frame 50)
- OXCT1 (3-oxoacid CoA-transferase 1)
- YEATS4 (YEATS domain containing 4)
- LY6E (lymphocyte antigen 6 family member E)
- LRRC2 (leucine rich repeat containing 2)
- PLEKHG4 (pleckstrin homology and RhoGEF domain containing G4)
- FAF2 (Fas associated factor family member 2)
- RPL28 (ribosomal protein L28)
- CTSD (cathepsin D)
- MOB2 (MOB kinase activator 2)
- POT1 (protection of telomeres 1)
- ZNF121 (zinc finger protein 121)
- SCLY (selenocysteine lyase)
- NUDT8 (nudix hydrolase 8)
- MYOZ3 (myozenin 3)
- SEC23IP (SEC23 interacting protein)
- PON2 (paraoxonase 2)
- OCIAD1 (OCIA domain containing 1)
- CHGA (chromogranin A)
- CDH6 (cadherin 6)
- TPX2 (TPX2 microtubule nucleation factor)
- MMP21 (matrix metallopeptidase 21)
- CD72 (CD72 molecule)
- RGS14 (regulator of G protein signaling 14)
- PIWIL2 (piwi like RNA-mediated gene silencing 2)
- TMED9 (transmembrane p24 trafficking protein 9)
- AHSP (alpha hemoglobin stabilizing protein)
- UNC93B1 (unc-93B1 regulator of TLR signaling)
- MRPL16 (mitochondrial ribosomal protein L16)
- LRIG2 (leucine rich repeats and immunoglobulin like domains 2)
- CADM1 (cell adhesion molecule 1)
